Organism: Homo sapiens
Source: Harmonizome dataset CMAP Signatures of Differentially Expressed Genes for Small Molecules
Set type: small molecule perturbation
Association: gene-small molecule associations by differential expression of gene following small molecule perturbation
Measurement: gene expression by microarray

Increased expression (99):
- ABCA2 (ATP binding cassette subfamily A member 2)
- ADAM29 (ADAM metallopeptidase domain 29)
- AKAP8L (A-kinase anchoring protein 8 like)
- ALDH3B2 (aldehyde dehydrogenase 3 family member B2)
- ALDOB (aldolase, fructose-bisphosphate B)
- APP (amyloid beta precursor protein)
- ASAP3 (ArfGAP with SH3 domain, ankyrin repeat and PH domain 3)
- ASPSCR1 (ASPSCR1 tether for SLC2A4, UBX domain containing)
- ATOSB (atos homolog B)
- BCL6 (BCL6 transcription repressor)
- BLZF1 (basic leucine zipper nuclear factor 1)
- BMP4 (bone morphogenetic protein 4)
- BMP7 (bone morphogenetic protein 7)
- C8orf44 (chromosome 8 putative open reading frame 44)
- CACNA2D1 (calcium voltage-gated channel auxiliary subunit alpha2delta 1)
- CACNB1 (calcium voltage-gated channel auxiliary subunit beta 1)
- CALD1 (caldesmon 1)
- CCR1 (C-C motif chemokine receptor 1)
- CDC14A (cell division cycle 14A)
- CEMP1 (cementum protein 1)
- CEP295 (centrosomal protein 295)
- COL21A1 (collagen type XXI alpha 1 chain)
- COL3A1 (collagen type III alpha 1 chain)
- COMMD4 (COMM domain containing 4)
- CSF1R (colony stimulating factor 1 receptor)
- CSF2RB (colony stimulating factor 2 receptor subunit beta)
- CYP2W1 (cytochrome P450 family 2 subfamily W member 1)
- DBNDD1 (dysbindin domain containing 1)
- ESRRG (estrogen related receptor gamma)
- F2RL2 (coagulation factor II thrombin receptor like 2)
- FBXW10B (F-box and WD repeat domain containing 10B)
- GABRB3 (gamma-aminobutyric acid type A receptor subunit beta3)
- GAST (gastrin)
- GRIP2 (glutamate receptor interacting protein 2)
- HTR4 (5-hydroxytryptamine receptor 4)
- ICOSLG (inducible T cell costimulator ligand)
- IGF1R (insulin like growth factor 1 receptor)
- IGHG1 (immunoglobulin heavy constant gamma 1 (G1m marker))
- IL1RN (interleukin 1 receptor antagonist)
- IL36A (interleukin 36 alpha)
- IL36G (interleukin 36 gamma)
- INE1 (inactivation escape 1)
- KIF13A (kinesin family member 13A)
- KRT4 (keratin 4)
- LARP4B (La ribonucleoprotein 4B)
- LIMD2 (LIM domain containing 2)
- LMX1B (LIM homeobox transcription factor 1 beta)
- LOC100294391
- MAGEA5P (MAGE family member A5, pseudogene)
- MAGEB2 (MAGE family member B2)
- MAPK11 (mitogen-activated protein kinase 11)
- MARK2 (microtubule affinity regulating kinase 2)
- MICAL2 (microtubule associated monooxygenase, calponin and LIM domain containing 2)
- MTRF1L (mitochondrial translation release factor 1 like)
- MVB12B (multivesicular body subunit 12B)
- NF1 (neurofibromin 1)
- NPC1 (NPC intracellular cholesterol transporter 1)
- NPY6RP (neuropeptide Y receptor Y6, pseudogene)
- NTRK2 (neurotrophic receptor tyrosine kinase 2)
- NUP54 (nucleoporin 54)
- OMG (oligodendrocyte myelin glycoprotein)
- PACC1 (proton activated chloride channel 1)
- PBX2 (PBX homeobox 2)
- PHF3 (PHD finger protein 3)
- PKD2L2 (polycystin 2 like 2, transient receptor potential cation channel)
- PLA2G10 (phospholipase A2 group X)
- PON1 (paraoxonase 1)
- PPARD (peroxisome proliferator activated receptor delta)
- PPP1R37 (protein phosphatase 1 regulatory subunit 37)
- PPP2R2B (protein phosphatase 2 regulatory subunit Bbeta)
- PRSS8 (serine protease 8)
- PTGER1 (prostaglandin E receptor 1)
- REPS1 (RALBP1 associated Eps domain containing 1)
- RHBDD3 (rhomboid domain containing 3)
- RMND5A (required for meiotic nuclear division 5 homolog A)
- RNASEL (ribonuclease L)
- RRP12 (ribosomal RNA processing 12 homolog)
- SCN2B (sodium voltage-gated channel beta subunit 2)
- SELP (selectin P)
- SLC2A1 (solute carrier family 2 member 1)
- SMOX (spermine oxidase)
- SNCA (synuclein alpha)
- SOCS7 (suppressor of cytokine signaling 7)
- SPOCK3 (SPARC (osteonectin), cwcv and kazal like domains proteoglycan 3)
- STMN3 (stathmin 3)
- STOML1 (stomatin like 1)
- SUGP1 (SURP and G-patch domain containing 1)
- SULT2B1 (sulfotransferase family 2B member 1)
- TBX1 (T-box transcription factor 1)
- TESPA1 (thymocyte expressed, positive selection associated 1)
- TEX15 (testis expressed 15, meiosis and synapsis associated)
- TFCP2L1 (transcription factor CP2 like 1)
- TRIM29 (tripartite motif containing 29)
- UCN (urocortin)
- VAC14 (VAC14 component of PIKFYVE complex)
- VPS53 (VPS53 subunit of GARP complex)
- WNT16 (Wnt family member 16)
- ZNF287 (zinc finger protein 287)
- ZNF516 (zinc finger protein 516)

Decreased expression (99):
RPL10L TRMT9B ABCC6 NT5M ZNF549 GAREM1 RAB33B OR2F1 SLC16A6 MTCP1 NTSR1 DMTN GLS2 KDM5C ACBD4 SCN1B EAF2 C3AR1 DNAJA4 TMEM212 ZNF667 ZNF428 ALB EXD3 GIT1
SULT1B1 PGPEP1 PRR4 ZNF205 MCOLN3 DSPP MICALL2 NAG18 IFT140 ZNF675 ETS1 SMPDL3B NPVF HOXA6 FKBP5 ATP1A3 RBFOX1 S1PR1 IKZF5 PCDH12 THSD4 GRM4 HOXB9 CDKL3 NNAT
TUBA3C TASL CPNE7 THRB ZSCAN2 TFDP3 H2AC13 ZNF85 CINP ASH1L PAIP2B ZNF510 ZNF268 ARHGEF10L OSBP2 MTSS2 WDR41 CIDEC COLGALT2 GMPR PITPNM1 IBA57 LRRC2 MDFI LIME1
KIFC1 NOTCH1 ZNF222 DDN ITFG2 SSTR4 SMA4 CRMP1 SLC34A2 RELB H3C1 MFGE8 TRPV1 REM1 ARHGEF38 DBF4B ANP32A-IT1 DRC4 LOC100127972 ZNF76 PREX2 OR1D2 TSPAN2 OXCT2

Gene list: L-methionine sulfoximine-4070
